Organism: Homo sapiens
Source: Enrichr library LINCS L1000 Chem Pert
Set type: genes differentially expressed after treatment with a drug or compound
Resource: https://clue.io/

Up-regulated or higher (51):
- DDB2 (damage specific DNA binding protein 2)
- SLC30A1 (solute carrier family 30 member 1)
- LGALS3 (galectin 3)
- CTSL (cathepsin L)
- LAMP5 (lysosome associated membrane protein 5)
- ZMAT3 (zinc finger matrin-type 3)
- REXO2 (RNA exonuclease 2)
- ZW10 (zw10 kinetochore protein)
- MYOF (myoferlin)
- FOSB (FosB proto-oncogene, AP-1 transcription factor subunit)
- GPNMB (glycoprotein nmb)
- NTRK2 (neurotrophic receptor tyrosine kinase 2)
- TIPARP (TCDD inducible poly(ADP-ribose) polymerase)
- CEMIP2 (cell migration inducing hyaluronidase 2)
- H2BC12L (H2B clustered histone 12 like)
- RPS11 (ribosomal protein S11)
- SLC7A11 (solute carrier family 7 member 11)
- LOC100505650
- PMEPA1 (prostate transmembrane protein, androgen induced 1)
- CDC42 (cell division cycle 42)
- CYP1A1 (cytochrome P450 family 1 subfamily A member 1)
- VAT1 (vesicle amine transport 1)
- PTGDS (prostaglandin D2 synthase)
- H2BC5 (H2B clustered histone 5)
- TMT1A (thiol methyltransferase 1A)
- H1-2 (H1.2 linker histone, cluster member)
- ARHGEF3 (Rho guanine nucleotide exchange factor 3)
- SLC26A2 (solute carrier family 26 member 2)
- CD47 (CD47 molecule)
- CXCL8 (C-X-C motif chemokine ligand 8)
- FAM107A (family with sequence similarity 107 member A)
- CD55 (CD55 molecule (Cromer blood group))
- CXCL2 (C-X-C motif chemokine ligand 2)
- SFTPA2 (surfactant protein A2)
- ADIRF (adipogenesis regulatory factor)
- CDKN1A (cyclin dependent kinase inhibitor 1A)
- H2BC12 (H2B clustered histone 12)
- EMP1 (epithelial membrane protein 1)
- CYFIP2 (cytoplasmic FMR1 interacting protein 2)
- NUDT4 (nudix hydrolase 4)
- SLC39A8 (solute carrier family 39 member 8)
- FHL2 (four and a half LIM domains 2)
- LAMC2 (laminin subunit gamma 2)
- H2AC6 (H2A clustered histone 6)
- TRIM22 (tripartite motif containing 22)
- SQSTM1 (sequestosome 1)
- LPXN (leupaxin)
- IGFBP3 (insulin like growth factor binding protein 3)
- HMOX1 (heme oxygenase 1)
- LEF1 (lymphoid enhancer binding factor 1)
- BTG3 (BTG anti-proliferation factor 3)

Down-regulated or lower (44):
CXCL12, MARCKS, RPL22, RASSF4, FXYD3, DKK1, OGFOD3, MYBL1, KLK10, CX3CR1, PODXL, DDC, TNFAIP2, PCK1, CCL5, AK4, BIN1, ARHGEF40, ERBB3, DPYD, NIBAN1, TF, HOPX, SST, TOX3,
TOX, TIMM22, TUBB2B, RPS4Y1, FABP4, PNMA2, MCM3, PLXNA1, SLC39A14, RELN, PLOD2, IDH2, KCNMA1, PROM1, APOD, DLK1, S100A12, VCAN, CXCL9

Gene set: LJP009 A375 24H-saracatinib-3.33
